Gene set: CPC004 HEPG2 6H-pifithrin- ?-10.0
Species: Homo sapiens
Database: Enrichr library LINCS L1000 Chem Pert
Set type: genes differentially expressed after treatment with a drug or compound
Resource: https://clue.io/

Up-regulated or higher (36):
- CRY2 (cryptochrome circadian regulator 2)
- SYNGR3 (synaptogyrin 3)
- SCP2 (sterol carrier protein 2)
- ANK1 (ankyrin 1)
- CASKIN2 (CASK interacting protein 2)
- CYP1A2 (cytochrome P450 family 1 subfamily A member 2)
- ANKRD12 (ankyrin repeat domain 12)
- CBLL1 (Cbl proto-oncogene like 1)
- CD81 (CD81 molecule)
- AKAP13 (A-kinase anchoring protein 13)
- ERLIN1 (ER lipid raft associated 1)
- EP300 (EP300 lysine acetyltransferase)
- AASS (aminoadipate-semialdehyde synthase)
- RBM15B (RNA binding motif protein 15B)
- HLTF (helicase like transcription factor)
- DICER1 (dicer 1, ribonuclease III)
- RPAP1 (RNA polymerase II associated protein 1)
- SASH3 (SAM and SH3 domain containing 3)
- GAS2 (growth arrest specific 2)
- MAN2B1 (mannosidase alpha class 2B member 1)
- ADH5 (alcohol dehydrogenase 5 (class III), chi polypeptide)
- B3GALT1 (beta-1,3-galactosyltransferase 1)
- CCL25 (C-C motif chemokine ligand 25)
- PMAIP1 (phorbol-12-myristate-13-acetate-induced protein 1)
- DTL (denticleless E3 ubiquitin protein ligase adapter)
- GOLGB1 (golgin B1)
- CDHR1 (cadherin related family member 1)
- SMC1A (structural maintenance of chromosomes 1A)
- CLN3 (CLN3 lysosomal/endosomal transmembrane protein, battenin)
- C5 (complement C5)
- CPA4 (carboxypeptidase A4)
- BNC2 (basonuclin zinc finger protein 2)
- HBB (hemoglobin subunit beta)
- PTK2B (protein tyrosine kinase 2 beta)
- ADCYAP1 (adenylate cyclase activating polypeptide 1)
- PPP1R14B (protein phosphatase 1 regulatory inhibitor subunit 14B)

Down-regulated or lower (43):
FRS2 CTNND1 IGFBP1 IGFBP2 C2 ABCG1 ERBB3 CCL5 ELP4 CPSF7 ELK1 BCLAF1 SOX11 BZW1 ANXA11 CCNC FYN ZNF821 BAHD1 AP3S2 COMT GATA3 NRG1 CCDC40 CCKBR
NFIB FAM234B ARMCX6 CDC25B IFNA2 PDIA6 RASA1 GATA2 CD7 ADGRB1 HNRNPA3 OXA1L CHRNA4 AGXT CCL18 JMJD6 CACNB1 ARID3B
